Organism: Homo sapiens
Source: Enrichr library LINCS L1000 Chem Pert
Set type: genes differentially expressed after treatment with a drug or compound
Resource: https://clue.io/

Up-regulated or higher (108):
- FAM149B1 (family with sequence similarity 149 member B1)
- KCNF1 (potassium voltage-gated channel modifier subfamily F member 1)
- KLHL26 (kelch like family member 26)
- KCND3 (potassium voltage-gated channel subfamily D member 3)
- HSPH1 (heat shock protein family H (Hsp110) member 1)
- ASB4 (ankyrin repeat and SOCS box containing 4)
- GABRR2 (gamma-aminobutyric acid type A receptor subunit rho2)
- PAGR1 (PAXIP1 associated glutamate rich protein 1)
- CCKBR (cholecystokinin B receptor)
- TIMM9 (translocase of inner mitochondrial membrane 9)
- MPZL1 (myelin protein zero like 1)
- ZNF783 (zinc finger protein 783)
- WASHC3 (WASH complex subunit 3)
- TBC1D1 (TBC1 domain family member 1)
- AFF1 (ALF transcription elongation factor 1)
- POU5F1B (POU class 5 homeobox 1B)
- DYNC2LI1 (dynein cytoplasmic 2 light intermediate chain 1)
- ZNF821 (zinc finger protein 821)
- NPM1 (nucleophosmin 1)
- BCR (BCR activator of RhoGEF and GTPase)
- NR0B1 (nuclear receptor subfamily 0 group B member 1)
- ASRGL1 (asparaginase and isoaspartyl peptidase 1)
- DYNLT3 (dynein light chain Tctex-type 3)
- CEP76 (centrosomal protein 76)
- NEMP1 (nuclear envelope integral membrane protein 1)
- SH3BP5 (SH3 domain binding protein 5)
- AGER (advanced glycosylation end-product specific receptor)
- PTK2B (protein tyrosine kinase 2 beta)
- CCND2 (cyclin D2)
- ALG12 (ALG12 alpha-1,6-mannosyltransferase)
- DICER1 (dicer 1, ribonuclease III)
- TJAP1 (tight junction associated protein 1)
- PTGES (prostaglandin E synthase)
- ADCY2 (adenylate cyclase 2)
- ZNF83 (zinc finger protein 83)
- PPP2R5C (protein phosphatase 2 regulatory subunit B'gamma)
- IFT122 (intraflagellar transport 122)
- GOLGA2 (golgin A2)
- PPP1R12B (protein phosphatase 1 regulatory subunit 12B)
- ARHGEF10 (Rho guanine nucleotide exchange factor 10)
- HOXA10 (homeobox A10)
- ZNF787 (zinc finger protein 787)
- SYNRG (synergin gamma)
- ZSCAN12 (zinc finger and SCAN domain containing 12)
- PCNA (proliferating cell nuclear antigen)
- CTSE (cathepsin E)
- MAPRE3 (microtubule associated protein RP/EB family member 3)
- DDX31 (DEAD-box helicase 31)
- ZZEF1 (zinc finger ZZ-type and EF-hand domain containing 1)
- PDX1 (pancreatic and duodenal homeobox 1)
- VIPAS39 (VPS33B interacting protein, apical-basolateral polarity regulator, spe-39 homolog)
- NR0B2 (nuclear receptor subfamily 0 group B member 2)
- ITCH (itchy E3 ubiquitin protein ligase)
- DGAT1 (diacylglycerol O-acyltransferase 1)
- ZNF79 (zinc finger protein 79)
- PTPN21 (protein tyrosine phosphatase non-receptor type 21)
- RPA2 (replication protein A2)
- GATA1 (GATA binding protein 1)
- ADAM23 (ADAM metallopeptidase domain 23)
- PID1 (phosphotyrosine interaction domain containing 1)
- ALX3 (ALX homeobox 3)
- PCLAF (PCNA clamp associated factor)
- BTF3P11 (basic transcription factor 3 pseudogene 11)
- OGFOD1 (2-oxoglutarate and iron dependent oxygenase domain containing 1)
- CCR9 (C-C motif chemokine receptor 9)
- TANK (TRAF family member associated NFKB activator)
- BCL2L10 (BCL2 like 10)
- CXCR4 (C-X-C motif chemokine receptor 4)
- PAX4 (paired box 4)
- CDH3 (cadherin 3)
- ITGA2B (integrin subunit alpha 2b)
- DRD2 (dopamine receptor D2)
- IGFBP6 (insulin like growth factor binding protein 6)
- NR4A2 (nuclear receptor subfamily 4 group A member 2)
- ZYX (zyxin)
- LMX1B (LIM homeobox transcription factor 1 beta)
- ZNHIT6 (zinc finger HIT-type containing 6)
- POU4F2 (POU class 4 homeobox 2)
- DKC1 (dyskerin pseudouridine synthase 1)
- ARID4B (AT-rich interaction domain 4B)
- PIP4K2A (phosphatidylinositol-5-phosphate 4-kinase type 2 alpha)
- C2CD5 (C2 calcium dependent domain containing 5)
- APEH (acylaminoacyl-peptide hydrolase)
- NRG1 (neuregulin 1)
- PTMA (prothymosin alpha)
- IFNAR1 (interferon alpha and beta receptor subunit 1)
- MYCBP2 (MYC binding protein 2)
- CA4 (carbonic anhydrase 4)
- MELK (maternal embryonic leucine zipper kinase)
- NRIP3 (nuclear receptor interacting protein 3)
- IGHM (immunoglobulin heavy constant mu)
- MPP3 (MAGUK p55 scaffold protein 3)
- ZNHIT2 (zinc finger HIT-type containing 2)
- NREP (neuronal regeneration related protein)
- ZNHIT3 (zinc finger HIT-type containing 3)
- CPPED1 (calcineurin like phosphoesterase domain containing 1)
- PRPF18 (pre-mRNA processing factor 18)
- HDAC6 (histone deacetylase 6)
- TDRD3 (tudor domain containing 3)
- PRKG1 (protein kinase cGMP-dependent 1)
- INF2 (inverted formin 2)
- LOC145678
- NPY (neuropeptide Y)
- CPD (carboxypeptidase D)
- ITPK1 (inositol-tetrakisphosphate 1-kinase)
- DIMT1 (DIM1 rRNA methyltransferase and ribosome maturation factor)
- PRAF2 (PRA1 domain family member 2)
- NPM3 (nucleophosmin/nucleoplasmin 3)

Down-regulated or lower (114):
ABCC3, ABCG1, ABHD5, ADAM20, ADGRF5, ADSS2, AKAP1, AKT1, ALDH3B1, API5, APIP, AREG, ARHGAP28, ARHGAP35, ARMC9, ATF4, ATF7IP, B4GALT7, BABAM2, BIRC2, BTC, BUB1, C14orf93, C6orf62, CA12,
CACNA1I, CALCB, CALM1, CCL18, CDH2, CDIP1, CDK2, CDKN2D, CEP135, CFLAR, CHIC2, CHL1, COLGALT2, COQ8A, CPS1, CRB1, CREM, CTAG2, CTDSP1, DAG1, DCAF8, DCK, DECR1, DHRS12, DHRS2,
DKK3, DNPH1, E2F4, EEF1D, ELAVL4, EMC9, EPCAM, ESS2, ETV6, EXT2, FAIM, FAM163A, FAM193A, FDFT1, FGF18, FGF21, FLAD1, FMO2, FOXJ1, FXR1, GADD45B, GAPDH, GRK3, GTF2E2, GUCY1A2,
HEBP1, HLF, KIFBP, KLK13, LST1, MAPKAPK2, MCUR1, NALF2, NFIL3, NOTCH1, NR1H2, NTRK2, NUP133, NUS1P3, PARP2, PLEKHJ1, POP4, PPIG, PRB1, PSMD9, PTGS1, RECK, RETREG2, RFNG, RSU1,
SLC1A4, SPDEF, SSBP2, ST3GAL5, STAMBP, STIMATE, TIMELESS, TMED10, TMEM109, TOR1A, TP53BP1, TRIM2, TSPAN3, XBP1

Set: CPC005 HA1E 24H-ki 8751-10.0
